Organism: Homo sapiens
Source: Enrichr library LINCS L1000 Chem Pert
Set type: genes differentially expressed after treatment with a drug or compound
Resource: https://clue.io/

Up-regulated or higher (112):
NPHP4, CACNG4, ADRA2B, RAD50, NOSIP, MSX1, CACNG5, ARID5B, ALDH1L1, EPOR, CDH6, BAP1, ADAM23, GABRB3, DLD, AKR1C3, HAVCR1, TAF6, MTERF3, DMWD, CCND2, ADARB1, PTPRF, ADH5, REEP5,
DDX28, DNAI2, TSKU, GPR107, NALF2, DKK3, ADAMTS8, EHMT1, AP2S1, EZH2, ARMC1, LAP3, APOOL, RAB3GAP1, LSM14A, PEBP1, BRD3OS, CAPRIN1, CBFA2T2, TAF4, DCTD, PTK2B, HIGD1B, CASKIN2, EPHX2,
KAZN, IFNW1, CAPN10, AASS, MAP2K5, ERG, RAB11B, FAIM, SLC14A2, COPZ2, CYP51A1, RAD51C, GYS1, CTRL, BMP10, PSIP1, HOMER2, APOE, ACTG1, LOXL3, HEY1, ACTL7B, ATP11A, CLDN15, ANKRD36BP2,
NOX4, ADRA2A, NPAS2, HNF4G, PPP1R7, DCAF11, FGFR4, MOCS2, GGCX, GTF2E2, FOXC2, C11orf71, PAIP1, PRCP, GATA3, HIGD2A, FBXL12, MARS1, ATXN2L, FNDC4, CCDC59, DMP1, NRG1, UBQLN2, MAPKBP1,
ARIH1, JPT2, UBE2C, ACO2, ABCF2, APBA1, XPO7, ABCA5, HLTF, DTNA, ADAM11, POU4F2

Down-regulated or lower (69):
- ABCC6 (ATP binding cassette subfamily C member 6)
- ABCE1 (ATP binding cassette subfamily E member 1)
- ADAMTS2 (ADAM metallopeptidase with thrombospondin type 1 motif 2)
- ADCY9 (adenylate cyclase 9)
- ADGRB3 (adhesion G protein-coupled receptor B3)
- ADGRE5 (adhesion G protein-coupled receptor E5)
- AKAP13 (A-kinase anchoring protein 13)
- API5 (apoptosis inhibitor 5)
- APOL5 (apolipoprotein L5)
- APRT (adenine phosphoribosyltransferase)
- ASGR2 (asialoglycoprotein receptor 2)
- ASMT (acetylserotonin O-methyltransferase)
- ATP2C1 (ATPase secretory pathway Ca2+ transporting 1)
- ATXN7L1 (ataxin 7 like 1)
- BBS4 (Bardet-Biedl syndrome 4)
- BLOC1S1 (biogenesis of lysosomal organelles complex 1 subunit 1)
- CD27 (CD27 molecule)
- CD7 (CD7 molecule)
- CEBPE (CCAAT enhancer binding protein epsilon)
- CENPM (centromere protein M)
- CEP164 (centrosomal protein 164)
- CFLAR (CASP8 and FADD like apoptosis regulator)
- CHD3 (chromodomain helicase DNA binding protein 3)
- CNOT6 (CCR4-NOT transcription complex subunit 6)
- COLGALT2 (collagen beta(1-O)galactosyltransferase 2)
- COMT (catechol-O-methyltransferase)
- CPNE6 (copine 6)
- CSH1 (chorionic somatomammotropin hormone 1)
- DBI (diazepam binding inhibitor, acyl-CoA binding protein)
- DCAF16 (DDB1 and CUL4 associated factor 16)
- DLK2 (delta like non-canonical Notch ligand 2)
- DSP (desmoplakin)
- EAF2 (ELL associated factor 2)
- ELK4 (ETS transcription factor ELK4)
- EPB41L1 (erythrocyte membrane protein band 4.1 like 1)
- EPHA3 (EPH receptor A3)
- ERC2 (ELKS/RAB6-interacting/CAST family member 2)
- ERLIN1 (ER lipid raft associated 1)
- FAM222B (family with sequence similarity 222 member B)
- GABRP (gamma-aminobutyric acid type A receptor subunit pi)
- GAL (galanin and GMAP prepropeptide)
- GRAMD1C (GRAM domain containing 1C)
- GRM8 (glutamate metabotropic receptor 8)
- HESX1 (HESX homeobox 1)
- HOXA6 (homeobox A6)
- HPCAL4 (hippocalcin like 4)
- HTR3A (5-hydroxytryptamine receptor 3A)
- LIG3 (DNA ligase 3)
- LILRA2 (leukocyte immunoglobulin like receptor A2)
- MBD3 (methyl-CpG binding domain protein 3)
- MTCL1 (microtubule crosslinking factor 1)
- NRP1 (neuropilin 1)
- PIN1 (peptidylprolyl cis/trans isomerase, NIMA-interacting 1)
- PLXNA1 (plexin A1)
- PODXL (podocalyxin like)
- PPIG (peptidylprolyl isomerase G)
- PPP2R5D (protein phosphatase 2 regulatory subunit B'delta)
- RNASEH2A (ribonuclease H2 subunit A)
- RUVBL1 (RuvB like AAA ATPase 1)
- SERPINB13 (serpin family B member 13)
- SERPINB3 (serpin family B member 3)
- SIKE1 (suppressor of IKBKE 1)
- SLC35E2A (solute carrier family 35 member E2A (pseudogene))
- SLC38A6 (solute carrier family 38 member 6)
- SPN (sialophorin)
- SRC (SRC proto-oncogene, non-receptor tyrosine kinase)
- SSTR3 (somatostatin receptor 3)
- TBPL1 (TATA-box binding protein like 1)
- TNFRSF4 (TNF receptor superfamily member 4)

Gene list: CPC014 PC3 6H-stk249718-10.0
